Organism: Homo sapiens
Source: Enrichr library LINCS L1000 Chem Pert Consensus Sigs
Set type: genes differentially expressed after treatment with a drug or compound
Resource: https://maayanlab.cloud/sigcom-lincs/#/Download

Up-regulated or higher (247):
ACKR3, ACSL5, ADD3, ADIRF, ADM, ALCAM, ALDH5A1, ANKMY2, ANO1, ANOS1, ANP32A, ANXA3, ANXA5, APBB2, APOD, AQP3, ARHGEF6, ARL3, ASPH, AUTS2, BARD1, BID, BIK, BLNK, BMPR1A,
BST2, BTK, CADM1, CBX1, CCL2, CD72, CD79A, CDC20, CDKN1B, CFAP298, CFD, CHN1, CHPT1, CHST15, CIAO3, CKAP4, CNN3, CNOT4, COBL, COL5A2, COL7A1, COL9A3, CPNE1, CRABP2, CRISP3,
CSAD, CSRP2, CST1, CST4, CXADR, CYB5R2, CYP4B1, DAXX, DCLRE1C, DIO2, DLG5, DMTF1, DNAJA1, DNMBP, DYRK1A, E2F2, EFHD1, EIF2S3, ENPP1, EVA1B, EZR, FABP4, FGF13, FOXF1, FTO,
FZD10, G0S2, G3BP1, GBP2, GLUD1, GLUD2, GLUL, GNAS, GOLGA8A, GPC3, GPM6B, GREM1, GRHPR, GSTM3, HACD2, HAT1, HK2, HLA-B, HMGN1, HNRNPA2B1, HNRNPD, HNRNPL, HNRNPM, HOXC6, HSPA5,
ID3, IFI27, IFI44, IFI44L, IFI6, IFIT1, IFIT3, IFITM1, IGFBP4, IGFBP5, IQCK, IRF7, ISG15, ITGA6, ITPRID2, JMJD6, KCNJ15, KIF14, KLHL2, KRT15, KRT18, KRT19, KRT5, KRT8, LAMA3,
LAMC2, LEF1, LOXL2, LRP4, LY6E, MAP2K6, MAP7, MARCKSL1, MDK, MICB, MID1, MKI67, MKNK2, MMD, MMP12, MNAT1, MSX1, MX1, MXRA7, NBN, NEBL, NFATC3, NGRN, NKX3-1, NTRK2,
NUDC, NUDT4, OAS1, OAS2, OAS3, OGA, OLFM1, PAPSS1, PAX5, PBX1, PCM1, PFKL, PGAM1, PHIP, PHLDA1, PLAAT4, PLLP, PMEPA1, PNISR, PODXL, PPP3CA, PRDX2, PRKCB, PRR13, PTCH1,
PUM1, RAB21, RABGAP1, RBBP4, RBBP8, RBM25, RBM34, RCAN1, RCN2, RHOBTB3, RNF38, RUBCNL, SAP30, SCGB1D2, SCGB2A1, SCGB2A2, SCPEP1, SCUBE2, SELENOP, SERPINA1, SERPINB5, SERPINI1, SH3BP4, SIRT3, SLC25A37,
SLC2A3, SLC39A8, SLC7A7, SMAD3, SMARCE1, SORD, SOX9, SPTBN1, SRSF6, ST6GALNAC2, STC1, STC2, STEAP1, STT3A, STXBP2, SWAP70, TAB2, TAP1, TBL1XR1, TBX3, TENT5C, TERF2, TFAP2C, TFF1, TFF3,
TGIF1, THBD, THOC2, TMEM243, TNS3, TOMM20, TPBG, TRIM8, TRPM4, USP11, USP18, USP7, WIF1, WLS, WWOX, XPNPEP1, ZC3HAV1, ZHX2, ZNF107, ZNF395, ZNF586, ZW10

Down-regulated or lower (245):
ABCC3 ABCC5 ABHD17A ACTC1 ADAMTS1 ADGRL2 AHNAK2 AKR1B1 AKR1B10 AKR1C1 AKR1C2 AKT3 AMPD1 ANXA4 AOC1 AOX1 APMAP ARHGAP22 ARMCX1 ARRB2 ATP13A3 ATP2A1 BEX4 BHMT2 BNC2
BPIFA1 CALB1 CALCA CCL20 CCN3 CCNB1IP1 CCNB2 CD2 CD46 CD55 CD7 CD84 CDC34 CDC42BPA CDH6 CEMIP CHGB CHMP6 CHST2 COQ8A COX7A1 CPB1 CPS1 CREBL2 CRYAB
CYB5A CYCS CYP17A1 CYP21A2 CYP2A6 DAPK1 DCN DCT DEPP1 DEPTOR DIPK1A DIXDC1 DMPK DNAJB6 DNM1L DPM3 DYRK3 EFEMP1 EHD2 EIF2AK3 EIF5 ELOVL4 EML1 F2R FAR2
FCER1A FCGR2B FCGR2C FHIT FHL1 FILIP1L FJX1 FKBP10 FOSL2 FXYD1 GADD45A GALNT14 GATA6 GLS GNG10 GOT1 GPX3 GYPC HABP2 HDAC9 HDGFL3 HIGD1A HLA-DQA1 HMGN4 HOMER3
HOPX HOXB2 HOXB6 HPGD HPGDS HSPB6 HSPB7 HSPG2 HTR2B HTRA1 ICAM2 IFRD1 IL32 IPO13 ITGA7 ITGB1BP1 KLK11 LGALS4 LGR4 LIF LPAR6 LRP12 LSP1 LUM LY96
MAP2K2 MAP3K7CL MCUB MEIS2 MFAP5 MGLL MICAL2 MOXD1 MRPL33 MRPS12 MYOM1 NAMPT NCAM1 NCKAP1 NDFIP1 NEFH NEUROD1 NNMT NOX4 NR3C1 NUSAP1 OPTN P3H2 PAEP PCNA
PDZK1IP1 PEG10 PHACTR2 PHB2 PLAAT1 PLD3 PLN PLOD2 PLS3 PLXNC1 POLR1D POLR2E PON1 PPP1R3C PPP2R3A PRKACB PROM1 PRUNE2 PTGER4 PTPRM PXDC1 PXN PYCARD PYGB QPCT
RAB32 RABAC1 RALYL RBPMS RELB RGS17 RGS20 RNF144A RPRM RPS4Y1 S100A8 S100A9 SAR1B SCG5 SCN3A SELENOW SERPINB2 SERPINB7 SERPINE2 SFRP4 SIRPA SLC25A11 SLC3A1 SLC7A1 SLN
SNAP25 SNCA SNRPB SOD2 SORBS3 SPART SPINK2 SPTSSA ST18 STK38L STUB1 SUCLG1 TAGLN2 TAGLN3 TCEAL1 TENM1 TES TEX10 TGFA TGFBR2 TIMM9 TJP2 TM4SF4 TMEM14B TMEM158
TMEM176A TMEM176B TMEM230 TMEM70 TMOD1 TNFAIP2 TNFRSF12A TNFRSF25 TNNC2 TREM2 TRPC1 TSPAN15 TUFT1 TXNDC9 TYMS UBA2 UBL3 UGP2 VCAN XYLT1

Gene list: Blonanserin
